# Genes Changed In Cerebellum Of N171-82Q Mice GSE107613

Organism: Mus musculus
Source: Enrichr library HDSigDB Mouse 2021
Set type: gene signatures collected for Huntington's disease research
Resource: https://www.hdinhd.org/

Genes (289):
Eml3, Sipa1l1, Nt5c1a, Dnah11, Mpzl3, Rpp25, Itga7, Grk3, Sync, Scn3b, Lurap1, Ppargc1b, Galnt16, Tyro3, Mapk11, Marcks, Rgl3, Rit2, Gpx3, Camk1g, Zmynd8, Ets2, Sptssb, Csmd3, Ccdc74a,
Mtmr11, Cfap74, Dusp5, Sebox, Fam131a, Nab2, Mrtfb, Lurap1l, Cnnm4, Camkk1, Ret, Phospho1, Megf11, Kcnj9, Fam131b, Cntnap1, Marveld2, Clstn2, Hey1, Minar1, Maf, Prag1, Slitrk3, Tubb3, Cdh10,
Fam135b, Cgnl1, Oprl1, Plppr1, Kat2b, Sdk1, Igfbp5, Trim62, Ppp1r14c, Rgs9, Grm2, Trpc6, Eps8, Inpp5j, Strip2, Aff2, Lrp1b, Rab37, Cplx2, Zbtb8os, Ascc2, Jade2, Mrgprf, Abcc8, Spp1,
Pde3a, Nrg3, Stap2, Mybpc3, Crym, Gls2, Fat3, Ankrd34a, Pitpnm3, Prr14l, Prr16, Stat2, Il33, Airn, Mmp17, Cacna2d1, Cerkl, Epha5, Rasl11b, Stk10, Esyt1, Cabp1, Bmp1, Ptpru, Cbln1,
Diaph2, Ntng1, Rtn4rl1, Snrk, Plk5, Prnp, Foxred2, Plekhh3, St8sia5, Adamts3, Tll1, Smarcd3, Nab1, Ankdd1a, Chrna3, Arhgef37, Gjd2, St3gal5, Pde2a, Fgf5, Fstl5, Stac2, Layn, Necab1, Igsf10,
Ovgp1, Lgr5, Camk1d, Mus81, Pcdhb2, Daam2, Slc8a2, Tuba4a, Plxna4, Brinp3, Slc44a5, Csmd2, Kndc1, Tmem62, Tmem132a, Xk, Tiam1, Tmem231, Syt12, Rasgef1b, Dhrs11, Abhd14b, Prdm8, Gabrq, Erbb4,
Prrt2, Ptprt, Peak1, Dact1, Susd2, Gmpr, Aifm3, Cracdl, Nsg2, Ramp3, Tmem108, Adamts10, Plcd4, Odf2, Wscd2, Prkcd, Hr, Tbc1d25, Hlcs, Plekho1, Sfrp4, Parva, Ccdc120, Rasd2, Fzd7,
Fmn1, Mif4gd, Nfic, Syndig1l, Nexn, Hapln4, Pcdh11x, Syt7, Rnf122, Gprc5c, Grk5, Asic1, Dusp1, Tppp3, Kcnc1, Slc16a11, Tle2, Paqr7, Tspan18, Ror1, Grb7, Bhlhe40, Eomes, Mcam, Golm1,
Tmem141, Ampd2, Fxyd6, Muc15, Cep95, Rnf152, Syne2, Aqp6, Vwa7, Armh4, Penk, Dbh, Grm4, Svep1, Ldlrap1, Chst15, Rgs6, Pdk2, Spaca6, Nfya, Kcnk2, Rif1, Pappa, Ubash3b, Usp28,
Pcbp4, Ltbp2, Psd, Camkk2, Sema7a, Cacng3, Ankrd44, Epha7, Ajm1, Mapk12, Ephx1, Gprin3, Epn3, Sorcs1, Plcxd3, Nrep, Rnf123, Slc2a12, Tbata, Nol4, Kcnq2, Ccdc28b, Pip5k1b, Synpr, Adcy1,
Gpcpd1, Atad2b, Mamstr, Rflnb, Gcnt1, Ak4, Rorc, Ccdc63, Ndp, Mal2, Kcnip4, Lgi2, Appl2, Hmcn1, Tubg2, Klc2, Dscam, Nme3, Itgb5, Dnah6, Nlgn1, Hspa12a, Il20rb, Btg1, Crhr1,
Jup, Cercam, Plekhf1, Rdh5, Klf10, Lrrc7, Agbl2, Galr1, Camta1, Tmem266, Peg10, Exph5, Wnt7a, Ano5

Study: GSE107613
